# Cysteamine (hydrochloride)_SNU-423

Organism: Homo sapiens
Source: Harmonizome dataset Tahoe Therapeutics Tahoe 100M Perturbation Atlas
Set type: drug perturbation
Association: gene-drug perturbation associations by differential expression of gene following drug perturbation
Measurement: gene expression by RNA-seq

Cysteamine (hydrochloride) perturbation in SNU-423 cell line (Tahoe Therapeutics)

Increased expression (100):
COL6A3, NAV2, TRIO, AKAP12, VEGFA, UGCG, FTH1, HSP90AB1, SMAD3, PDE10A, MSN, MYH9, CD44, TGFBI, FNDC3B, EEF2, JMJD1C, SPTBN1, GOLGA4, DCBLD2, LRRFIP1, RPS12, NDRG1, UBA6, HIVEP2,
RUNX1, ERO1A, CADM1, FMNL2, MYOF, C3, ZMIZ1, HLA-A, BNIP3, CTNNB1, FLNB, AFDN, HELZ, MT2A, P4HA1, APLP2, GPC6, EDIL3, KCNMA1, ANKRD11, ADM, SEPTIN9, ITGA3, ZNF292, ABCA1,
ANO6, RPS2, PPARD, TANC2, PABPC1, IGFN1, RERE, SHB, HSP90AA1, BBX, EIF3A, RPS6, VCAN, TGM2, ATXN1, PLOD2, P4HB, NHS, PICALM, STC2, APP, IL1RAPL1, NRIP1, ATP13A3, TSC22D2,
GPBP1, TNS3, ITPR3, GRB10, PFKFB3, IGF2BP3, CD109, NEDD4L, RPL37A, PSD3, PPFIBP1, SQSTM1, ITGA2, AKAP9, DUSP5, STC1, NCOR2, DLG1, FAM120A, ESYT2, SOX9, SERPINE1, CSNK1A1, LOXL2, EZR

Decreased expression (100):
TMSB10, VIM, FTL, VCL, FN1, IER3, MARCKS, RPS24, PNRC1, RPL35A, IFIT3, SPARC, HLA-E, NAMPT, ZMYND8, TPT1, PTMA, RPLP1, P4HA2, COL1A1, ACSL4, STAT1, SP100, COL1A2, TMSB4X,
HSPA5, GNAS, IQCJ-SCHIP1, RPL32, IRF2BP2, ITGB1, RPL19, TMEM263, CAVIN1, RRBP1, IFI16, PALLD, RPS4X, CLIC4, NABP1, RPS5, IFIH1, BICC1, NRN1, AHNAK, TKT, RPL34, PAPPA, KLF6, ARF1,
CDH13, RPL4, RIGI, PARP14, STAU1, BTG1, YWHAZ, SCD, LAMP2, CUL4B, ARPC2, NPR2, RAP1B, THBS1, SRGN, NPM1, GNS, PJA2, HDLBP, YWHAB, SRP72, GLIPR1, HMGA2, IQGAP1, CDK12,
DIAPH2, ZNF217, SOD2, RPL31, CANX, AFF4, SLC38A1, CALM2, PSMB7, UBA52, CD164, ARFGAP3, CTSD, RPS21, ARID5B, RAB7A, CP, ARFGEF2, TUBB, PRKG1, NFKBIZ, KLHL5, MIDN, UBE2V1, SERINC3
